# Penicillamine-100 mg/kg in Water-Rat-Bone marrow-1d

Organism: Rattus norvegicus
Source: Enrichr library DrugMatrix
Set type: genes differentially expressed in rat or human cells and tissues after a compound
Resource: https://ntp.niehs.nih.gov/drugmatrix/

Up-regulated or higher (302):
Abtb1, Acta1, Actl6a, Adgre5, Akt2, Alad, Alas2, Alox15, Alox5ap, Als2cl, Anapc2, Anp32e, Ap2m1, Apeh, Aph1a, Apoa1, Apoe, Arap1, Arhgef18, Arl4a, Arl5c, Arpc1a, Asns, Atad3a, Atg101,
Atg16l1, Atosb, Atp5f1d, Atp5mc2, Atp5pb, Atp6v1c1, Azi2, Bap1, Baz1b, Bcas2, Bloc1s2, Bms1, Bnip3l, Bola3, Brd2, Btf3, Btg2, C5ar1, Cad, Canx, Carhsp1, Cc2d1b, Ccnd2, Cd36, Cd47,
Cd63, Cdc25b, Cdc42, Cdk1, Cdr2, Cenpt, Chd3, Cib1, Cln6, Clns1a, Cmtm7, Cnot8, Cnpy3, Coa5, Cops9, Coq7, Cox19, Cox7a2l, Creb1, Creg1, Cstb, Ctbp1, Ctcf, Ctsz, Daam1,
Dctpp1, Ddi2, Degs1, Dek, Dennd4b, Dhrs11, Dohh, Dynll1, Eif2s1, Eif3g, Eif4e2, Eif4ebp1, Erp29, Evi5l, Fam111a, Fam76a, Fancd2, Farsb, Fbxw11, Fcna, Flna, Fmnl1, Fnbp4, Fxr2, Gadd45a,
Gar1, Gata1, Gda, Git2, Golga7, Gstp1, Gtf2b, Gtpbp2, Gypc, H1f0, Hbs1l, Hcfc1r1, Hck, Hipk1, Hmgb2, Hmox1, Hnrnpf, Hspa8, Id1, Idh3g, Ifit1, Ints14, Isca1, Itgb2, Kansl1l,
Kat2b, Kcnn4, Kel, Kifc1, Klc4, Kmt5c, Kntc1, Lamp1, Lamtor1, Larp7, Lbr, Ldha, Lig1, LOC100912041, Lrg1, Maml3, Map4k2, Marf1, Mcm4, Mdc1, Mkrn1, Mob2, Mpp1, Mpst, Mrpl16,
Mrpl17, Msrb1, Mtarc2, Mybl2, Myo1g, Nap1l4, Ndufa5, Ndufb8, Nedd4l, Nedd8, Nfkb1, Nkg7, Nsmaf, Nudt21, Numa1, Nup37, Nxt1, Odc1, Ostf1, Pbx2, Pbx3, Pcna, Pcsk6, Pecr, Pgam1,
Pgghg, Pgls, Phospho1, Pmvk, Pnpla2, Pnrc1, Pola2, Pold4, Polr1h, Ppm1b, Ppp1cc, Ppp1r9b, Ppp3ca, Prcc, Prdx1, Prdx2, Prkag1, Prkd3, Psma1, Psma2, Psma4, Psma6, Psmb10, Psmb3, Psmb7,
Psmc5, Psmd11, Psmd13, Psmd3, Psmd4, Psme1, Ptgds, Ptp4a3, Ptpn18, Pttg1ip, Rab11a, Rab11b, Rapsn, Rb1, Rbm22, Rec114, Rela, Resf1, Rexo2, RGD1563521, RGD1564906, Rgs19, Rheb, Rhog, Rmnd5a,
Rnf10, Rnf19a, Rnf5, Rpl10, Rpl10a, Rpl21, Rps10, Rps15, Rraga, Rusf1, Rybp, Sae1, Samm50, Scoc, Sdf2l1, Selenop, Serp1, Sft2d1, Slc16a1, Slc48a1, Slc66a2, Slc7a7, Smad5, Smox, Sp140,
Sparc, Sppl3, Srd5a3, Srrm1, Srrm2, Srsf5, Ssbp3, Stat2, Stk38, Stmp1, Sub1, Sult1c2a, Swi5, Syk, Tbxa2r, Timm13, Tjap1, Tk1, Tle5, Tmbim6, Tmcc2, Tmem14c, Tmem222, Tmem256, Tmpo,
Tpm4, Tpt1, Trir, Tubb4b, Tubb5, Tyrobp, U2surp-ps1, Ube2b, Ube2z, Ucp2, Unc119, Usf1, Usp3, Usp38, Usp7, Utp3, Vps29, Vps36, Wbp2, Wdr45, Ypel3, Zeb1, Zfp36, Zfp384, Zfp414,
Zmat2, Znrf1

Down-regulated or lower (298):
Rnaset2, Sdf4, Septin5, Ube2j2, Thada, Bcap31, Pgk1, Rpl29, HIAT1, Ywhah, Prph, Limd2, C17h6orf62-ps1, Ybx1, Prg2, Ldhal1, Pacc1, Ptpn6, Atp5mc1, Hmbs, Imp4, Snx5, Ggh, Uqcrh, Bzw1,
Urod, Srgn, Copb2, Atp6v1a, Stmn1, Sec11a, Dync1i2, Gldc, Rps11, Ddx6, Anxa1, Ybx3, Mki67, Selenof, Pgap6, Syvn1, Shisa5, Txnip, Atp5f1a, Cdkn2c, Dhrs1, Sypl1, Ubl3, Arl6ip5, Npy,
Rps5, Tnfsf12, Ccnt2, Ehd1, B3GNT1, Slc30a9, Psme2, Os9, Tmem50a, Pcbp1, Chst10, Mrfap1, Prelid1, Lcn2, Top1, Ypel4, Inhbe, C1qc, Diaph1, Hspe1, Mmp9, Tmod1, Selenoh, Ugp2, Tcp11l2,
Cdv3l1, Hmga2, Tln1, Macroh2a1, Tmed7, Vps72, Hmgb1, Vom2r40, Sfpq, Abhd14b, Rpl6, Acyp1, Bpgm, Haus4, Folr1, Rgs2, Gabarap, Tmem86a, Cr1l, Rsad2, Macir, Dusp14, Brox, Sptbn1, RGD1561181,
Npm1, Jchain, Ip6k1, Rps8, Ilk, Atp2b1, Rpl12, Orm1, Memo1, Ndufb7, Tprg1l, Fam117a, Anapc11, Net1, Eef1e1, Cxcl12, Fbl, Nme2, Racgap1, Cdh1, LOC120102456, Pklr, Vwf, Tm9sf1, Nop53,
Synj1, Baat, Zc3h15-ps3, Ankrd13c, Pabir1, Rpia, Fech, Nfe2, Cdca4, Dut, H2az2, Adora3, Atp6ap2, Lig4, Zfand6, Eif4g2, Ebf1, Tfrc, Lsm14a, Rps19, LOC366772, Wdr1, Gmfg, Ndufb11, Usp33,
Ube2f, F5, Adss2, Arhgap11a, Hnrnpm, Nup107, Cfl1, Rack1, Hsbp1, Tuba1b, Msl3, Vdac2, Nptxr, Fam174a, Irak1, Msl2, Tmem43, Cd53, Ptcd3, Nlgn2, Slpi, Sertad2, Dnmt1, Atp6v0b, Cmpk1,
Slc6a18, Ndel1, Atp5mc3, Uba2, Rpl32, Rnpep, Xpo1, Ak3, Dennd5a, Notch2, Osbpl9, Txn1, Lyl1, Sltm, Laptm5, Ca2, Atp5mf, Glod5, Rbm8a, Nnt, Clta, Phf2, Larp4b, Igfbp5, Ndufb5,
Popdc2, Glb1, Dstn, Emc6, Ddx39a, Coxfa4l3, Pon2, Wapl, Rab6a, Prr13, Sdcbp, Nomo1, Arf4, Rps7-ps20, Plac8, Tcf19, Arrb2, Churc1, Usp14, Rps20, Rpl35a, Rnps1, Gripap1, S100a4, Khk,
Tmed2, Snrpel1, Son, Dalrd3, Ltap1, Rpsa, Mxd4, Rps17, Rrm1, Eif3h, Mrpl27, Pglyrp1, Hnrnpk, Gsta2, Eef1g, Rpl23, Tacr1, Ran, Mag, Rgr, Akap17a, Rnf130, Stt3b, Glul, Trim27,
Ddx42, Ptpa, Lgals3, Ibsp, Rbm39, Atp5f1c, Ndufa3, Cdipt, Trappc13, Sod2, Sumo3, Ptpn11, Ccl6, Eef1b2, Vdac3, Pts, Mrps5, Dapk1, Mmp14, Auh, Hmgn1, Psma5, Cdc50a, Pdlim1, Llph-ps1,
Mgat3, Xpo7, Tcp1, Hrk, Tmed9, Faap24, Asic3, Sdhd, Ewsr1, Hopx, Amfr, Skap2, Rps6, Calm3, Minpp1, Fgl2, Hspa5, Eef2, Cndp1, Lyz2, Vps51, Mthfd2, Rbbp7
